Gene set: BRD-K85606544_neratinib_BT20_3_h_0.04_um
Species: Homo sapiens
Database: Harmonizome dataset LINCS L1000 CMAP Signatures of Differentially Expressed Genes for Small Molecules
Set type: small molecule perturbation
Association: gene-small molecule associations by differential expression of gene following small molecule perturbation
Measurement: gene expression by L1000 assay

Increased expression (19):
ANPEP, CADM1, CAST, CMAHP, CSTA, DUSP3, HBB, HLA-DPA1, IGHM, KIT, KRT19, KRT6A, LTF, LYZ, PLAGL1, SEL1L3, SELENOP, SERPING1, VAV3

Decreased expression (20):
- DUSP4 (dual specificity phosphatase 4)
- RNF128 (ring finger protein 128)
- AMIGO2 (adhesion molecule with Ig like domain 2)
- ID4 (inhibitor of DNA binding 4)
- MYC (MYC proto-oncogene, bHLH transcription factor)
- PHLDA1 (pleckstrin homology like domain family A member 1)
- TFPI2 (tissue factor pathway inhibitor 2)
- GPRC5A (G protein-coupled receptor class C group 5 member A)
- S100A6 (S100 calcium binding protein A6)
- IER3 (immediate early response 3)
- SCUBE2 (signal peptide, CUB domain and EGF like domain containing 2)
- CAPN2 (calpain 2)
- CLDN1 (claudin 1)
- HES1 (hes family bHLH transcription factor 1)
- FOSL1 (FOS like 1, AP-1 transcription factor subunit)
- NDN (necdin, MAGE family member)
- TES (testin LIM domain protein)
- 1060P11.3
- THBS1 (thrombospondin 1)
- S100A4 (S100 calcium binding protein A4)
